Organism: Homo sapiens
Source: CM4AI KOLF21J CRISPRi Gene Perturbation Atlas, Harmonizome

Up-regulated genes (339):
SH2D3A, HSBP1L1, TRPM1, MYO1G, BRMS1L, ACADVL, HOPX, PCDHB9, NABP2, CYP27B1, PRLR, FRK, BTNL9, ADH4, ANKRD55, LY6G5C, RPGRIP1L, ST8SIA4, SIN3B, TTC36, CNTN2, PGBD4, BHLHA15, GPD1, RNASEK,
RASSF6, RGPD6, DGCR6, ALK, ATOH8, BAMBI, CTSS, RTN4RL1, TAS2R30, BST1, H2BC26, SEMG1, TTC21A, CYP4A11, HDIP1, SNX32, PLK5, SPOCD1, BEST3, RNASE9, OVCH1, EFHB, NETO2, PTPN7, SCN7A,
ERMN, SLC34A2, SIM2, ITIH2, KCNRG, MRPS34, CD59, PDZD11, OR2H2, C1D, H4C13, UBA2, OSTN, KLHL29, DDA1, CTRL, GOLGA6B, MYOM3, FCGR2A, RGS21, RHCG, FNDC8, COL19A1, PPP1R14B, AKR1D1,
C19orf84, CLCNKA, JAGN1, TECTA, DNAJC5G, CARD14, EWSR1, CBR3, F2, USP39, RBP2, SPMIP9, MMP3, IL17RC, NME8, PCDHGA8, ZNF534, TNFRSF11B, LRRC56, ZNF541, ADGRG3, THYN1, SCRT1, CPHXL, CXCL16,
CPED1, NUTM2F, CLUL1, FEM1A, USP50, UBE2L6, ITGA8, TGFB3, CERS6, CCDC121, USH1G, CFAP73, C17orf113, SNX15, RBM23, DNAJB12, NGEF, DMRT1, PLGLB2, FKBP6, PLBD2, ZBTB47, CSAG3, HHEX, SMPDL3B,
SRRM5, HESX1, PLA2G4D, AQP4, RASGRP3, S100P, TMEM208, TEX52, MMP17, AJM1, PHACTR3, C1orf74, PNLDC1, UAP1L1, MT1M, POLR2J2, ERVV-2, RAP1B, ERFE, PLEKHB1, GPR149, CTSE, NDUFA8, C2orf80, CFAP52,
DUSP28, RAB40A, NPPA, FKBP10, CHRND, ADCY4, NUDT14, NOTO, SPMIP10, PRDM16, STX1A, RD3, NOS3, RBPJL, TEKT5, WDR72, RGPD1, MS4A15, NPNT, ALG10B, DCHS2, ASB5, LRRN4CL, PHF11, NTSR1,
RBFOX2, GPR37L1, SCARF1, PEX6, SLC22A7, HLA-E, CXCR2, IFIT1, MYCT1, ZNF443, S100A1, TIMM8A, OXT, MYL3, GPR78, SVOP, S100A2, HPGD, CYB5A, AOPEP, TCTA, IZUMO4, RPL15, ZNF469, CIB2,
RSPH4A, WDR88, PRSS36, CHRM1, C1orf167, UPB1, ABCG2, CFAP210, HORMAD2, PITX3, GCC1, IL2RA, GNG8, FGF22, MAFK, SOX18, PLA2G2A, PNOC, FGD5, CIMAP1B, ADGRD1, RAPGEF3, SOD3, BMP8B, SERPINE1,
RARB, TSLIG2, KCNJ15, CSMD3, ETV3L, HBZ, RNF39, DIPK1C, MLC1, EFEMP1, REC114, CAPS, PPP1R3A, FOXS1, OAF, THPO, SCIN, LGALS4, INSL3, CALHM2, ENKUR, IRF7, TNFAIP6, TNN, RAB40B,
HYAL1, HUS1B, MANEAL, GIPR, IHO1, FAM216B, CYP4Z1, ADGRB1, SLC43A2, SPEM1, RGS5, TEKTL1, CXCL1, COL11A2, SLC35G5, FAM186A, CYP2J2, H4C11, H1-6, SLC24A4, CYBA, RALY, C1orf146, GGN, FOXL2NB,
KCNJ2, DNASE1L1, FASTK, PHGR1, NXPE1, STAC3, LOC124900192, RAPSN, CCDC38, C8orf48, ANKRD17, TMEM215, GLRB, ERMARD, ZNF540, PHF24, BTLA, NVL, SFT2D1, IQCM, CFAP61, TMPRSS12, NT5C2, PHOSPHO1, CELF3,
CDK20, ANO3, ATG4A, MACROD2, IMPG2, SPATA31H1, EPB41L5, RUMY4, RAG1, C9orf152, PLET1, PELO, CRYZL2P-SEC16B, SLA, MESP2, PDXK, TMEM151B, LRRC8A, TMEM230, MADCAM1, PROX2, RASA4, SPMAP1, HCK, H3C1,
SYCE3, HLF, MIS18A, NHLH2, RAB2A, SLC10A6, PDE6G, CNTD1, FOXA2, THAP10, ACOT1, VTCN1, MGST3, MORN5

Silenced gene: UBE2T
